A 1120
Homo sapiens, Harmonizome dataset DeepCoverMOA Drug Mechanisms of Action

Link: https://pubchem.ncbi.nlm.nih.gov/compound/25138295
Set type: drug perturbation
Association: gene-small molecule associations by differential expression of gene following small molecule perturbation
Measurement: protein expression by mass spectrometry

High expression (100):
- TIGD1 (tigger transposable element derived 1)
- PAFAH1B2 (platelet activating factor acetylhydrolase 1b catalytic subunit 2)
- XBP1 (X-box binding protein 1)
- COA4 (cytochrome c oxidase assembly factor 4 homolog)
- MAT2A (methionine adenosyltransferase 2A)
- MAT1A (methionine adenosyltransferase 1A)
- PDIA4 (protein disulfide isomerase family A member 4)
- SDF2 (stromal cell derived factor 2)
- MKRN4P (makorin ring finger protein 4, pseudogene)
- TNNC2 (troponin C2, fast skeletal type)
- FUBP1 (far upstream element binding protein 1)
- DAB2IP (DAB2 interacting protein)
- ARHGAP22 (Rho GTPase activating protein 22)
- HHEX (hematopoietically expressed homeobox)
- ZNF584 (zinc finger protein 584)
- UBE2A (ubiquitin conjugating enzyme E2 A)
- ESYT2 (extended synaptotagmin 2)
- CDKN3 (cyclin dependent kinase inhibitor 3)
- SEMA6B (semaphorin 6B)
- MAGEA6 (MAGE family member A6)
- ABITRAM (actin binding transcription modulator)
- MEMO1 (mediator of cell motility 1)
- CYBA (cytochrome b-245 alpha chain)
- S100A4 (S100 calcium binding protein A4)
- RPL37A (ribosomal protein L37a)
- HNRNPA1 (heterogeneous nuclear ribonucleoprotein A1)
- ZNF564 (zinc finger protein 564)
- DPY30 (dpy-30 histone methyltransferase complex regulatory subunit)
- NDUFAB1 (NADH:ubiquinone oxidoreductase subunit AB1)
- ZNF808 (zinc finger protein 808)
- FKBP1A (FKBP prolyl isomerase 1A)
- KLHL29 (kelch like family member 29)
- MIEN1 (migration and invasion enhancer 1)
- AKAP6 (A-kinase anchoring protein 6)
- ABCA7 (ATP binding cassette subfamily A member 7)
- STOML1 (stomatin like 1)
- TPM2 (tropomyosin 2)
- PDCD2L (programmed cell death 2 like)
- APBA3 (amyloid beta precursor protein binding family A member 3)
- SLC26A2 (solute carrier family 26 member 2)
- NAV2 (neuron navigator 2)
- ZCCHC14 (zinc finger CCHC-type containing 14)
- ZFP36L2 (ZFP36 like 2 zinc finger CCCH-type)
- ASPHD2 (aspartate beta-hydroxylase domain containing 2)
- OSMR (oncostatin M receptor)
- DCBLD1 (discoidin, CUB and LCCL domain containing 1)
- KIF21B (kinesin family member 21B)
- ZDHHC3 (zDHHC palmitoyltransferase 3)
- DESI1 (desumoylating isopeptidase 1)
- TFR2 (transferrin receptor 2)
- ZNF142 (zinc finger protein 142)
- COQ4 (coenzyme Q4)
- COA5 (cytochrome c oxidase assembly factor 5)
- SNTB1 (syntrophin beta 1)
- PRKAA2 (protein kinase AMP-activated catalytic subunit alpha 2)
- ZNF460 (zinc finger protein 460)
- CENPK (centromere protein K)
- CORO2B (coronin 2B)
- SLC4A3 (solute carrier family 4 member 3)
- FAM135A (family with sequence similarity 135 member A)
- NAPB (NSF attachment protein beta)
- NR2C2AP (nuclear receptor 2C2 associated protein)
- HMGB2 (high mobility group box 2)
- CDCA7 (cell division cycle associated 7)
- SRXN1 (sulfiredoxin 1)
- DHRS3 (dehydrogenase/reductase 3)
- FGF2 (fibroblast growth factor 2)
- BET1 (Bet1 golgi vesicular membrane trafficking protein)
- ATG3 (autophagy related 3)
- SIAH1 (siah E3 ubiquitin protein ligase 1)
- FAR2 (fatty acyl-CoA reductase 2)
- HDAC1 (histone deacetylase 1)
- PNPO (pyridoxamine 5'-phosphate oxidase)
- SGSH (N-sulfoglucosamine sulfohydrolase)
- SLC31A1 (solute carrier family 31 member 1)
- PCGF6 (polycomb group ring finger 6)
- FKBP4 (FKBP prolyl isomerase 4)
- RPL26 (ribosomal protein L26)
- SPC24 (SPC24 component of NDC80 kinetochore complex)
- ELF3 (E74 like ETS transcription factor 3)
- SNU13 (small nuclear ribonucleoprotein 13)
- CIAO2B (cytosolic iron-sulfur assembly component 2B)
- GINS4 (GINS complex subunit 4)
- C19orf47 (chromosome 19 open reading frame 47)
- ZGRF1 (zinc finger GRF-type containing 1)
- RPL30 (ribosomal protein L30)
- ARHGEF17 (Rho guanine nucleotide exchange factor 17)
- BOLA1 (bolA family member 1)
- CENPL (centromere protein L)
- RCN2 (reticulocalbin 2)
- PLIN2 (perilipin 2)
- HPCAL4 (hippocalcin like 4)
- GK5 (glycerol kinase 5)
- JDP2 (Jun dimerization protein 2)
- FKBPL (FKBP prolyl isomerase like)
- ALG13 (ALG13 UDP-N-acetylglucosaminyltransferase subunit)
- ISCA2 (iron-sulfur cluster assembly 2)
- HYPK (huntingtin interacting protein K)
- EEF1B2 (eukaryotic translation elongation factor 1 beta 2)
- CCDC97 (coiled-coil domain containing 97)

Low expression (100):
ALDH1L2, DNAH2, RHBDF1, LPIN1, ANKRD24, AZGP1, ZBED6, GLMP, PIP, SBSN, NR4A2, SAXO6, F10, ABCD4, TYSND1, BMP4, DNM1, NR4A1, VGF, TMPPE, COL14A1, TP53, UBTD1, MAN2A2, FN1,
C4BPA, PEX26, AP1S2, ODF2L, ALDH3B1, ACTN3, PIK3CD, MTSS1, TSC22D2, ZMAT3, USP45, SLC25A26, SRPX, CTHRC1, MT1X, IRF2, NEBL, FAM161A, COBL, HOXB7, NUDT14, AZI2, ABTB1, FGFR4, LEPROTL1,
FGFBP1, ZFYVE26, SDHAF3, HAL, F5, USP43, USP20, DSE, PRSS23, CDX2, REST, MYH15, HKDC1, LAMB2, FAM219B, ZNF12, SLC2A4RG, NDRG1, TBC1D32, SPRED1, NEMP1, DGAT1, NEU1, ALDH1A1, EPDR1,
RGL2, TM7SF3, CUL7, MFSD6, ARL15, ATF3, GATA2, SETD5, FTL, TRAM2, ARHGAP21, SEPSECS, CCDC167, TROAP, SLC12A4, PHC1, KBTBD11, METTL25, PPP1R15A, KATNIP, LRFN3, ARHGEF10L, ANTXR1, AASS, ALS2CL
